# CPC002 HCC515 6H-geldanamycin-10.0

Organism: Homo sapiens
Source: Enrichr library LINCS L1000 Chem Pert
Set type: genes differentially expressed after treatment with a drug or compound
Resource: https://clue.io/

Up-regulated or higher (159):
SPINK2 GNG12 GDI2 DNMT3L C21orf91 IGHM ENTPD1 HSD17B11 HBB SLC3A2 CFAP410 THAP11 PLXDC1 AJAP1 DCLK1 RPA2 ERC2 RFX1 ZWILCH RPL31 CNTN1 ZC3H7B LOC339290 RPL18 ACP1
ZWINT HINT1 SSTR3 COPS7A PODXL CNGB3 OSER1 CYP2A7 B4GALT7 SQLE FABP1 KCNMA1 CRISP2 NXT1 HNF4G COQ8A VEGFA SPPL2B C5 AGPAT5 CTSB PTMA PLS1 SLC22A1 TIGAR
TMEM39B ACTN2 HSPH1 SRC DAG1 CELSR2 PLXNA1 PLXNB1 FRS3 SOX11 HCRTR2 EML3 PPP1R14B FGA TPM1 ABL1 ZNF287 CHRNA1 BSPRY IAPP GNA15 FBN1 CZIB HAX1 PRB1
ENSA SLC38A7 CRTAP CXCL10 POLR2J KNG1 SOD2 DSG2 FAM168B TAF1C ATG4B MAPKAPK5-AS1 ACP2 PSG3 SNX6 PHGDH FNBP1 CENPC SRGN JUN DNAH9 SSBP2 ATP11B SIKE1 ZNF586
RETREG2 ERLIN1 POLG2 ATP2C1 EPAS1 HBEGF AKAP8L CSF2RA MYOZ1 GPR12 MNAT1 ILF3 SNAPC3 CSHL1 AGGF1 KLHL21 ASRGL1 ASPHD1 SLC30A10 DPM3 G6PC2 RFPL2 GPATCH4 BUB1 ARHGEF6
MELK AIF1 BBLN PRKAG2 EEF1D CHST5 CCL25 GID8 PREPL FSCN1 CEP104 ARL4C DICER1 HFE EPN2 RITA1 MCOLN1 EZH1 PDIA5 HSP90B1 GADD45A UBE3B DCTN5 FZD1 DTYMK
ZNF329 NREP GNRHR IARS1 CASP8 HEPH APEH CYP2W1 ZNF175

Down-regulated or lower (88):
- ACAD8 (acyl-CoA dehydrogenase family member 8)
- SPAG7 (sperm associated antigen 7)
- CDH10 (cadherin 10)
- ZSCAN12 (zinc finger and SCAN domain containing 12)
- CLDN15 (claudin 15)
- CYP3A43 (cytochrome P450 family 3 subfamily A member 43)
- NRG1 (neuregulin 1)
- DPY19L2P2 (DPY19L2 pseudogene 2)
- CCL5 (C-C motif chemokine ligand 5)
- ADAM22 (ADAM metallopeptidase domain 22)
- AK2 (adenylate kinase 2)
- DYRK1A (dual specificity tyrosine phosphorylation regulated kinase 1A)
- LMX1B (LIM homeobox transcription factor 1 beta)
- FBXO7 (F-box protein 7)
- MFNG (MFNG O-fucosylpeptide 3-beta-N-acetylglucosaminyltransferase)
- HIP1R (huntingtin interacting protein 1 related)
- ADM (adrenomedullin)
- CD3E (CD3 epsilon subunit of T-cell receptor complex)
- DDX27 (DEAD-box helicase 27)
- ATXN2L (ataxin 2 like)
- ERN1 (endoplasmic reticulum to nucleus signaling 1)
- CTAGE11P (CTAGE family member 11, pseudogene)
- NPR2 (natriuretic peptide receptor 2)
- CAD (carbamoyl-phosphate synthetase 2, aspartate transcarbamylase, and dihydroorotase)
- AICDA (activation induced cytidine deaminase)
- AMDHD2 (amidohydrolase domain containing 2)
- ADCK2 (aarF domain containing kinase 2)
- KCNK5 (potassium two pore domain channel subfamily K member 5)
- KNOP1 (lysine rich nucleolar protein 1)
- BCAR3 (BCAR3 adaptor protein, NSP family member)
- AOX1 (aldehyde oxidase 1)
- KCTD14 (potassium channel tetramerization domain containing 14)
- RPAP1 (RNA polymerase II associated protein 1)
- BRD4 (bromodomain containing 4)
- PPWD1 (peptidylprolyl isomerase domain and WD repeat containing 1)
- ATN1 (atrophin 1)
- PIN1P1 (peptidylprolyl cis/trans isomerase, NIMA-interacting 1 pseudogene 1)
- KIAA0319L (KIAA0319 like)
- IREB2 (iron responsive element binding protein 2)
- ECPAS (Ecm29 proteasome adaptor and scaffold)
- AAGAB (alpha and gamma adaptin binding protein)
- BMP10 (bone morphogenetic protein 10)
- BLCAP (BLCAP apoptosis inducing factor)
- OR2W1 (olfactory receptor family 2 subfamily W member 1)
- COL4A3 (collagen type IV alpha 3 chain)
- FBXO5 (F-box protein 5)
- ALDH6A1 (aldehyde dehydrogenase 6 family member A1)
- GABBR2 (gamma-aminobutyric acid type B receptor subunit 2)
- HAT1 (histone acetyltransferase 1)
- H2BC8 (H2B clustered histone 8)
- B4GALT7 (beta-1,4-galactosyltransferase 7)
- SRCAP (Snf2 related CREBBP activator protein)
- HUS1 (HUS1 checkpoint clamp component)
- XBP1 (X-box binding protein 1)
- EPS8L2 (EPS8 signaling adaptor L2)
- CCR1 (C-C motif chemokine receptor 1)
- COPZ1 (coat protein complex I subunit zeta 1)
- ABCC8 (ATP binding cassette subfamily C member 8)
- DNPH1 (2'-deoxynucleoside 5'-phosphate N-hydrolase 1)
- GTF3A (general transcription factor IIIA)
- PEX11A (peroxisomal biogenesis factor 11 alpha)
- ZYX (zyxin)
- EPB41L1 (erythrocyte membrane protein band 4.1 like 1)
- PAN2 (poly(A) specific ribonuclease subunit PAN2)
- ATF5 (activating transcription factor 5)
- RAB3GAP2 (RAB3 GTPase activating non-catalytic protein subunit 2)
- EHMT1 (euchromatic histone lysine methyltransferase 1)
- IGHM (immunoglobulin heavy constant mu)
- RAC2 (Rac family small GTPase 2)
- CMAS (cytidine monophosphate N-acetylneuraminic acid synthetase)
- ACAA2 (acetyl-CoA acyltransferase 2)
- TFAP2A (transcription factor AP-2 alpha)
- GRIN1 (glutamate ionotropic receptor NMDA type subunit 1)
- SLC17A7 (solute carrier family 17 member 7)
- AP1M2 (adaptor related protein complex 1 subunit mu 2)
- CARMIL1 (capping protein regulator and myosin 1 linker 1)
- DPYSL4 (dihydropyrimidinase like 4)
- HTR5A (5-hydroxytryptamine receptor 5A)
- CPN2 (carboxypeptidase N subunit 2)
- ABCC6 (ATP binding cassette subfamily C member 6)
- TMEM97 (transmembrane protein 97)
- PIGF (phosphatidylinositol glycan anchor biosynthesis class F)
- AKTIP (AKT interacting protein)
- CACNB2 (calcium voltage-gated channel auxiliary subunit beta 2)
- NR3C1 (nuclear receptor subfamily 3 group C member 1)
- C1orf35 (chromosome 1 open reading frame 35)
- PATJ (PATJ crumbs cell polarity complex component)
- BICD2 (BICD cargo adaptor 2)
